Set: Immunosurveillance Atypical Iecs Apkc GSE109286 3
Species: Mus musculus
Database: Enrichr library RNAseq Automatic GEO Signatures Mouse
Study: GSE109286
Set type: genes differentially expressed between conditions of a GEO RNA-seq study

Up-regulated or higher (249):
Ugt1a6b, Gm3411, Ccdc134, Nsdhl, Fasn, Setd6, S100a16, Nutm1, Emp2, Aldoa, Sqle, Fgfr4, Crlf2, Tlcd3a, Cnn2, Btbd3, Blnk, Abhd11, Ddx39a, Ecscr, Magi2, Nob1, Cav2, Gramd2a, Ddit4,
Tnfrsf8, Hgh1, Amd1, Sigmar1, Gm13123, Nes, Trmt61a, Ca9, Ero1a, Sh3tc1, Eif4e3, Cmas, Fam162a, Tlr4, Adamts1, Insig1, Ddah1, Acaca, Mt1, Lysmd2, Nt5dc3, Fam3d, Nipal2, Pfkl, Scmh1,
Gpat4, Lrp8, Atf5, Trim27, Krt18, Ldlr, Wdr12, Spry4, Sprr2a3, Lrfn4, Krt7, Plp2, Thbs1, Il1rn, Ppl, Etv4, Pcsk9, Rbpms, Matn2, Rsu1, Gpx1, Grhl3, Slc66a3, Tnip3, Syt8,
Dusp8, Gm3033, Ptpn18, Shtn1, Cd9, Mmab, Gm28308, Hoxa3, Psat1, Parp3, Rbms1, D930048N14Rik, N4bp3, Tomm6, Gm3468, S100a6, Csrp1, Aacs, Noc4l, Cyp51, Ces1f, Capg, Baiap2, Dmwd, Pdx1,
Mars2, Hoxa5, Lpcat4, Igfbp4, Ccdc86, Esyt1, Flna, Mboat1, Znrd2, Ppfibp1, Rimkla, Mrto4, Adam8, Hycc1, Sval1, Ly6a, Gsta4, Mfsd2a, Cd44, Cldn2, Gusb, Akr1b8, Clu, Rhbdf1, Gm14137,
Myef2, Ecm1, Abcc4, Fads3, Efhc1, Bnipl, Phgdh, Akr1b1, Slc29a1, Anxa3, Apobec2, Nhp2, Nt5c2, Paqr8, Gsta2, Grwd1, Tstd1, Fdps, Mri1, Cdk2ap1, Dynll1, Upk3bl, Mif, 1700025G04Rik, Tnf,
Slc25a28, Plaur, Rflnb, Lypd8l, Scd2, Thop1, Nop56, Gpr15lg, 1500009L16Rik, Arl5c, Ctu2, Aim2, Pdk1, Sack1e, Areg, Prdx6, Nek8, Tmem184c, Il3ra, Id4, Nap1l1, Unc13d, Haus7, Tspan1, Cotl1,
Slamf9, Mvk, Plk3, Tbce, Pir, Prkaa2, Gm8355, Khdc1a, Hoxa2, Srm, Foxa1, Etv5, Mid1ip1, Pgap1, Tnni2, Susd1, Slc2a1, Btbd19, Gm3636, Oxct1, Apobec3, Fbxw9, Vstm2l, Phlda2, Gtpbp4,
Krt19, Clmp, Mvd, Rtn4, Idi1, Myl7, Mapk11, Fam13a, Lss, Iqck, Nbeal2, Ms4a18, Zfp185, Prmt1, Tgfbr2, Dusp3, Atg9b, Tlcd1, Anxa10, Gsta1, Mfge8, Rpia, Anxa1, Knop1, Mmp14,
Gsta3, Pmvk, Gp1bb, Mt2, Prss16, Cbr3, Plac9, Tmsb10, Sdc1, Capn2, Ass1, Tecr, Klf7, Hoxa7, Slc45a3, Ckb, Fdft1, Nup93, Ankrd37, Acat2, Anxa5, Pdlim7, Elavl2, Macc1

Down-regulated or lower (250):
A1cf, Abat, Abcb10, Abcd1, Abhd3, Acsf2, Acy3, Adgrd1, Als2, Amotl2, Amph, Ang4, Ank3, Antxr2, Dao, Apol9b, Arhgef19, Arsg, Asah2, Atp6v0e2, Atxn7l2, Axin2, AY761184, B4galt5, Bmp1,
Cachd1, Caskin2, Ccbe1, Ccdc186, Ccdc198, Cdkn1c, Cdyl2, Ceacam10, Chn2, Chrm3, Clic6, Clps, Cndp1, Cnnm2, Cpeb3, Cpm, Cpvl, Crym, Cyp2c66, Cyp2u1, Cyp3a44, Cyp3a59, Cytip, Dab1, Dclk3,
Defa-ps18, Defa-ps6, Defa17, Defa21, Defa22, Defa23, Defa24, Defa26, Defa28, Defa29, Defa3, Defa30, Defa31, Defa32, Defa33, Defa34, Defa35, Defa36, Defa37, Defa38, Defa40, Defa41, Defa43, Dio1, Dll4,
Dpp4, Dpyd, Dyrk2, Edem3, Efna3, Ehbp1, Epb41l3, Ero1b, Esrrg, Fam114a1, Fam151a, Fam169b, Fbln1, Fbxl21, Fbxo32, Fmo2, Fndc3a, Foxo6, Fzd1, Garem1, Gas6, Gm10171, Gm15429, Gm5537, Gm6034,
Gm9115, Gng11, Gpr155, Gpr160, Gprin3, Gramd1c, Gstt1, Habp2, Dap, Igf2, Ighm, Iqgap2, Isoc1, Itln1, Itpr2, Iyd, Kcnj13, Kcnq1, Khdrbs3, Klrh1, Kyat1, Lama3, Lgr5, Lipe, Lipo3,
Lmbrd2, Lnx1, Lrat, Lrp12, Lrrc3, Lrrn1, Malrd1, Mapk4, Mccc1, Mcpt1, Mep1a, Mgat3, Mgll, Mptx2, Mro, Ncald, Nceh1, Nek6, Nr1d1, Nrip1, Nrn1, Ntn4, Nxf7, Olfm4, Pde11a,
Pde8a, Pdgfc, Pdia2, Pdp2, Peli2, Pgam1-ps2, Pid1, Pim1, Pipox, Plod1, Pon3, Ppargc1a, Ppip5k2, Ppm1l, Prkcz, Prlr, Prr5l, Psd3, Ptk6, Rap1gap2, Rbbp9, Rbsn, Rdh16, Reg3a, Retnlb,
Rfk, Ric3, Rnase1, Rnf130, Rnf208, RP23-9C19.1, Rps4l, Rtn4r, Sall2, Sbk1, Sco2, Sdc2, Sema5a, Serpina1f, Sfrp5, Sh3bgr, Slc1a1, Slc22a3, Slc23a1, Slc26a8, Slc31a1, Slc41a2, Slc52a3, Slc5a4a, Slc6a4,
Smad6, Smco4, Socs3, Sorbs1, Sowahb, Sowahd, Spsb1, Srms, Sspo, St3gal1, Ston2, Sypl2, Tbc1d8b, Tbcel, Tceal8, Tdrd1, Tent4b, Tent5c, Tfpi, Tfpi2, Themis3, Tiam2, Tifa, Tmc5, Tmem151a,
Tmem170, Tmem220, Tmem238l, Tmem252, Tmem64, Tmem86b, Tmlhe, Tmprss9, Tmt1b, Tnfrsf19, Tns3, Tppp, Tppp3, Tram2, Trim62, Trpm5, Ttll2, Tymp, Unc93a2, Vamp5, Vmn1r212, Xpnpep2, Zfp108, Zfp467, Zfp677
